Gene list: MAP2K3
Species: Homo sapiens
Database: Enrichr library LINCS L1000 CRISPR KO Consensus Sigs
Set type: genes differentially expressed after knockdown, knockout, mutation or overexpression of the named gene
Resource: https://maayanlab.cloud/sigcom-lincs/#/Download

Up-regulated or higher (247):
ABLIM1, ACTN1, ADAM10, ADAM28, ADGRG6, AHCYL1, AHNAK, AKR7A2, ALDH6A1, ALDH7A1, ANXA2, ANXA3, ANXA6, APLP2, AQP3, ARHGAP29, ARHGDIB, ARHGEF6, ARNT2, ATXN10, AXL, BAG3, BAMBI, BPHL, BST2,
BTN3A2, C1R, C1RL, CALD1, CAMK2N1, CANX, CAP2, CASP1, CAST, CCDC92, CCNB1IP1, CCR1, CD44, CD9, CDC14B, CDC42EP3, CDH11, CFI, CHST15, CKAP4, CLDN10, CLEC7A, CNN3, COL4A2, CPE,
CRISP3, CRYBG1, CST1, CSTA, CX3CR1, CXADR, CXCL10, CXCL11, CXCL9, CXCR4, CYBB, DAP, DEFB1, DEPP1, DHTKD1, DIPK1A, DKK3, DNAJA3, DNAJB6, DUSP3, ENC1, ENDOD1, EXT1, F2R, F5,
FBP1, FERMT1, FEZ1, FGFR3, FHL1, FN1, FOXN3, FXYD2, FXYD3, GABRP, GANAB, GAPDH, GATM, GBP1, GBP2, GJA1, GLUD2, GLUL, GM2A, GOLM1, GPRC5B, GPX1, GRB7, GZMA, HERC5,
HERC6, HLF, HNMT, HSPA6, HTRA1, IDH2, IFI16, IFI44, IFI44L, IFI6, IFIH1, IFIT1, IFIT3, IFITM3, IRS2, ISG15, KCTD12, KRT5, KRT7, LAPTM4B, LAT2, LCN2, LGALS2, LIMCH1, LMO4,
LTF, MAFB, MAOB, MAP4K4, MBOAT7, MEIS1, MGP, MMP7, MSRB2, MT1X, MT2A, MX1, MX2, NAV2, NCALD, NFE2L3, NFIB, NPTXR, NREP, NRGN, NTRK2, NUDT4, NUSAP1, OAS1, OAS2,
OAS3, OAT, P4HB, PAK1, PALLD, PCTP, PDGFA, PDGFC, PDGFRA, PDIA3, PDLIM3, PDZK1IP1, PEA15, PEG10, PFKM, PHGDH, PIK3IP1, PLAAT4, PLAU, PLBD1, PPFIBP2, PPP3CA, PRKAG2, PRKAR2B, PRKCA,
PROM1, PSMB9, RAB13, RAB4A, RARRES1, RASSF4, RFNG, RHOB, RHOBTB3, RIN2, RNASE6, RSAD2, RTN1, RTP4, S100A10, S100A14, S100A2, SCARB2, SCPEP1, SCRG1, SERPINA1, SERPINE2, SERPINH1, SFRP1, SHC1,
SLC24A3, SLC2A5, SLC37A4, SLC4A4, SLC7A7, SMAD3, SMYD2, SNAI2, SNCA, SNX10, SOBP, SORBS1, SORL1, SOX4, SOX9, SPARC, SPINK1, ST6GAL1, STON1, SULT1C2, SYNM, TACSTD2, TAGLN2, TAOK3, TBC1D31,
TF, TFAP2C, TJP2, TKT, TLR4, TMT1A, TNFSF10, TNS3, TPM1, TRIB2, TRIM22, TRIP6, TUBB2A, USP18, VAMP8, VCAN, VNN1, WNT5A, WWC1, YBX3, YWHAH, ZNF395

Down-regulated or lower (246):
DDX3Y PLAGL1 FTH1 SLC1A1 MCOLN1 CYBA TIMM22 SLC26A3 SIAH2 GUCA2A CKS2 DUSP5 CD320 IL24 CDH2 DEF8 CDKN1A UGDH FAM162A CLIC2 MMP3 TENT4A CYP1B1 SLC7A11 TAX1BP3
POLR1C SHOX2 NKX2-1 MFAP5 STMN2 JMJD6 CISH RNF6 PFDN4 GPRC5A TNFAIP6 PLEKHM1 STC2 SAMSN1 SLC38A1 STRN3 TFF3 HERPUD1 HGF CHAC1 RNF138 SMNDC1 NDEL1 FOXD1 LIN7C
YWHAE RB1CC1 RPS4Y1 EIF1B SCAF8 ARHGEF2 TXNL4B CALCA AOC1 ENO2 CALR YRDC IRF4 CXCL5 MAN1A1 KRT20 TRIM36 PLAG1 CAP1 TENT5C DYRK3 ACKR3 CDX1 ITM2A ARMCX6
CLCA4 TMF1 GPNMB PSMC6 CXCL8 CCL20 WIF1 NOTCH1 ATP2B1 AQP8 TENT5A ZBTB11 SLC35G2 GCLM DNAJB9 ANO3 RAD21 MTRR ABCG2 CCDC59 SLC38A6 SUCLA2 ST6GALNAC2 RGS3 SUCO
PELO PDGFRL RELN RNPS1 YTHDF2 FZD1 TUBB3 TMEM168 NAMPT CLIC3 RLF DUSP2 HPGD PDE4D GCH1 NEFH VBP1 BSG ZNF423 SV2C DLGAP4 BMP6 ABCB1 PCDH9 HNRNPL
CCL13 TRIB3 COX7A2 SNRK MAP1A PDCD10 ESR1 REV3L FBN2 TAC1 TVP23B DOK5 AREG ATP8A1 RYBP FAM3C IFRD1 PTGS2 CXCL12 FCER2 DNASE1L3 COL2A1 RAB21 TMEM33 TNPO1
SPAG7 NCBP3 ARMCX3 SLC25A14 DCPH1 ACKR1 EIF1AY COL14A1 PPM1D TUBB4B VAT1 CCL18 BCL10 MNAT1 FSD1 CA4 IER3 AKAP8 LETM1 AVL9 MAB21L2 COPS3 MINK1 KDM3A RASIP1
RAB11FIP1 WTAP CA12 CDC20 MNT VPS4B C1QBP MFAP2 CLIC5 TTC19 COMP FBXL12 HAS1 ATP6V0A1 ADGRG2 BDKRB1 HSPA13 PRRC2C LUM CD177 EDNRB CTNND1 MYB SUB1 PCP4
CFD SCGN IL4R MS4A12 ACAA2 TPBG HIGD1A TBC1D15 XBP1 MRM3 USP22 TSPAN13 SOX17 CASP2 PENK NSDHL NUP58 APOLD1 UGT2B17 POPDC3 IL3RA ELN SLC2A1 PCNA ATP1B3
CCL21 AKAP12 FZD10 FRZB KCNE4 USP7 IL33R CD55 CD2AP IL13RA2 MALL FKBP14 ATP13A3 CCNC CEACAM7 CACNA2D2 GLS TXNDC9 STAT5A SPCS3 TSC22D2
